Hnf4a KO mouse GSE3126 sample 195
Mus musculus, Enrichr library Gene Perturbations from GEO

Study: GSE3126
Set type: genes differentially expressed after knockdown, knockout, mutation or overexpression of the named gene
Resource: http://www.ncbi.nlm.nih.gov/geo/

Up-regulated or higher (249):
1700013D24Rik, 1700120K04Rik, 4930506C21Rik, 4933412L11Rik, Actb, Actg1, Afp, Ahsp, AI426330, Akr1a1, Alad, Alas2, Alb, Amy1, Amy2a4, Anp32b, Arhgdia, Aspscr1, AU022238, BC094435, BC100530, Bex1, Bex4, Birc5, C1qc,
Ca2, Camp, Ccna2, Cd24a, Cd5l, Cdk1, Cdkn2d, Cfl1, Cks1b, Cks2, Cnbp, Cpox, Cstdc2, Cyp2j13, Dazap2, Dek, Dlk1, Dnajc12, Dusp26, Eef1a1, Eef1b2, Eif3i, Eif5a, Epor, Erdr1x,
Ermap, Fau, Fbxo5, G6pc2, Glrx5, Glud1, Gm10268, Gm10335, Gm1070, Gm10923, Gm12191, Gm12359, Gm13363, Gm13430, Gm16409, GM19420, Gm19579, Gm2461, Gm2710, Gm3150, Gm5526, Gm5805, GM6453, Gm6756, Gm6788,
Gm8203, Gm8225, Gprc5d, Gpx1, Gstp1, Gypa, H19, H1f2, H2ac23, H2ax, H2az1, H3f3b, H3f5, Hba-a2, Hbb-b1, Hbb-b2, Hcrt, Hdac1, Hemgn, Hmbs, Hmgb1, Hmgb2, Hmgn2-ps1, Hnrnpk, Hnrnpm,
Hsp90ab1, Ino80, Itih2, Kel, Kpna2, Krtap3-1, Lbr, Ldhb, Lifr, LOC100044627, LOC100503721, LOC100504949, LOC630855, Macroh2a2, Marco, Mcm7, Meg3, Meis3, Mki67, Morf4l1-ps1, Morf4l2, Mrfap1, Mt2, Psap, Myl10,
Nme1, Nnat, Npm1, Npr1, Oaz1, Oaz1-ps, Odc1, Olfm4, Oxr1, Pcna, Pebp1, Pkn3, Ppp1r15a, Ppp2r2cos, Prdx2, Prrg1, Psg28, Psmd3, Ptma, Pttg1, Rad21, Ran, Rbm3, Rhag, Rhd,
Rpl10a, Rpl13, Rpl13a, Rpl14, Rpl14-ps1, Rpl17, Rpl17-ps10, Rpl18, Rpl18a, Rpl19, Rpl21, Rpl22, Rpl22l1, Rpl23, Rpl26, Rpl27, Rpl27a, Rpl3, Rpl31-ps12, Rpl31-ps17, Rpl34, Rpl35, Rpl36, Rpl36al, Rpl37rt,
Rpl38, Rpl39, Rpl39-ps1, Rpl4, Rpl6, Rpl7, Rpl7a, Rpl8, Rpl9, Rplp0, Rplp1, Rplp2, Rps10, Rps11, Rps13, Rps14, Rps15, Rps16-ps2, Rps19, Rps2, Rps20, Rps21, Rps23, Rps24, Rps26,
Rps27a, Rps27rt, Rps28, Rps29, Rps3a1, Rps5, Rps6-ps2, Rps6-ps4, Rps8, Rps9, Rpsa, Rrm2, Rsad2, S100a8, S100a9, Saa3, Selenow, Serpina6, Serpinf2, Slc22a14, Slc25a37, Slc4a1, Snhg8, Snrpe, Sprr2j-ps,
Srsf5, Stmn1, Sumo2, Tceal9, Tcp1, Tfrc, Tgm2, Tm4sf4, Tma7, Tmcc2, Tmsb4x, Tpt1, Tuba1b, Tuba1c, Tuba4a, Tubb5, Ubac1, Ubb-ps, Ube2c, Uba52, Ugt2b34, Urod, Ybx3, Zfp184

Down-regulated or lower (351):
Atf5, Cyp4a14, Grb10, Serpina1c, Tmem176b, F12, F10, Apoc1, Gys2, Asgr2, Serpina1a, Hamp, Ppp1r3b, Gpd1, Sephs2, Etfb, Mst1, Pon1, Asl, Fetub, Slc25a47, Or5d18, H2-Q10, Hp, Ehhadh, Lbp,
Hpn, Herpud1, Hsd11b1, Itih4, Prodh2, Ttc36, Col18a1, Ass1, Cdo1, Pzp2, Fabp5, Cyp8b1, Cdkn1c, 4933417D19Rik, Vnn3, Slc27a2, Aldh1l1, Azgp1, Serpina10, A130040M12Rik, Pla2g12b, Hadh, Dgat2, P2rx2, Abcb11,
Cd302, Cyb5a, Rdh7, BC021614, Trf, Ahsg, Ccdc13, Igfbp1, Slc6a13, Ccs, Otc, Cdh1, Serping1, Tmem52, B2m, 4930583I09Rik, Itih3, Gstz1, Mtarc1, Haao, Lpl, Serpina1b, Pf4, Serpina3k, Ces3b,
Gm12481, Mat1a, Bnip3, Tmprss6, Ciart, Lipc, Glul, Gm4076, Rpusd3, Serpina11, Fgg, Fah, Amacr, Pla1a, Qprt, Agmat, Cyp2c68, Hao1, Kyat3, Depp1, Selenbp1, 1200015M12Rik, Hsd17b11, Gsta3, Plxna4os1,
Prdx1, Por, Cfi, Cpn2, A2m, Dnase2a, Cp, C8g, Fgl1, Proz, Hsd17b13, Aldh6a1, Rnf128, Hsd3b1, C8b, Cyp4a10, Agpat2, Csad, Fdx1, Cyp3a25, C1ra, Vtn, Gjb1, Igfbp4, Pgrmc1,
Tst, Akr1c6, Acsm1, Cd9, Cfh, Elovl2, Cldn1, Fga, Rbp4, Apcs, Slc39a5, Slc38a4, Uox, Serpina3c, Suclg1, Chdh, Ddt, Ttr, Gstm1, Apob, Urah, Serpina3n, Tfr2, Upb1, Cyp2c70,
Ndrg2, Gstt1, Plg, Gm20777, Qdpr, Decr2, Aadac, Spp2, Apoa5, Acox2, C4b, Hsd3b7, Bhmt2, Hacl1, Gsn, Cyp2c50, Arg1, Plpp3, Apoa2, Slc37a4, Hrg, Scp2, Angptl3, Slc2a2, F5,
Hpx, Cyp2d26, Cebpa, Hoxd11, Hao2, Hmgcs1, AI195470, Apoc4, Tecr, Ccl9, Hgfac, Fth1, Ephx2, Aldob, Tmem205, Cth, Ftcd, Echdc3, Vkorc1, Acsl5, Ces1c, F2, Fbp1, Fmo1, Asgr1,
Sult1a1, Cyp3a11, Etfa, Zyg11b, Slc10a1, Gm9748, Apoh, Itih1, F11, Acsl1, Hadhb, Apoe, Slc27a5, Cat, Sh3pxd2b, Adh5, F9, Galk1, Fads2, Sar1b, F13b, Hsd17b2, Hc, MARC2, Serinc3,
Apom, Chchd10, Leap2, Selenop, Cideb, Agt, Ttpa, Pygl, Ces1d, Gfra3, Ctsl, Bdh1, Pcx, LOC100048884, Gulo, Akr1b7, C2, Inhca, Acvr2b, Klkb1, Maob, Gnmt, Fgb, Gpld1, Gm38403,
Sec14l2, Hsd3b6, Aknaos, Ugt1a10, Serpinc1, C79123, Gamt, Nipsnap1, Rbp2, Acaa2, Reep6, E430024C06RIK, Mgst1, GM4250, Hmgcs2, Dbi, Ppara, Ahcy, Tff3, Slc38a3, Cps1, Rbbp7, Aqp8, Pbld1, Lcat,
Apoa1, Rgn, Kng1, Rida, G6pc1, Tmem150a, Serpina3m, AU022899, Ppbp, Dmgdh, Acad11, Ubc, Hpd, 3930401B19Rik, Got2, H6pd, Hadha, Pcyt2, Mybpc3, Agxt, Rbp1, Gm9754, Serpinf1, Gldc, Acadm,
Zfp940, Proc, Grhpr, Acaa1b, Cyp2d10, Ech1, Insig1, Acadvl, Igfbp2, 4921517O11Rik, Pemt, Apoc2, Sord, Cyp3a41b, Mpc1, Avil, Lrg1, Apoc3, C8a, Acat1, Creb3l3, Mcfd2, C3, Fabp1, Mbl2,
Clu, Crp, Echs1, Fn1, Lcn5, P4hb, Tubb1, Bhmt, Iigp1, Lgals9, Serpina1d, Stard10, Adh1, Tm7sf2, Acox1, Aldh8a1, Tmbim6, 2510016G02RIK, Slc25a13, Lpin1, Krt18, Gc, D2Ertd105e, Cyp2e1, Phyh
